Gene list: HIP1
Species: Homo sapiens
Database: Harmonizome dataset CM4AI KOLF21J CRISPRi Gene Perturbation Atlas
Description: huntingtin interacting protein 1. The product of this gene is a membrane-associated protein that functions in clathrin-mediated endocytosis and protein trafficking within the cell. The encoded protein binds to the huntingtin protein in the brain; this interaction is lost in Huntington's disease. Alternative splicing results in multiple transcript variants. [provided by RefSeq, Jul 2013] (NCBI Entrez Gene Database, 3092)
Set type: gene perturbation
Association: gene-gene perturbation associations by differential expression of gene A following perturbation of gene B
Measurement: gene expression by RNA-seq

Increased expression (193):
SNAI2, AIFM3, SERPINA11, IMPG1, IMPG2, TSKS, EPN3, OR7D2, IAPP, AZGP1, WNT9B, SIRPB1, SPDEF, DDX43, DPF3, H2AC1, S100Z, CASQ1, SLC46A3, AKAP3, KLF1, ENPP3, SELPLG, NAPSA, CCL5,
PARP3, WDR87, RIMBP2, CELF3, PCDHB6, GNLY, CSTL1, HBZ, ZSCAN20, C9orf152, OR5AR1, TMEM176B, F2, LONRF3, S100A3, TDRD6, ARHGAP36, OLIG1, BATF, TNFSF10, ARHGEF15, ANKRD34A, POSTN, TRPV6, GUCY2D,
WNT8B, IL4I1, GATA1, DYNLRB2, TBX10, ERVFRD-1, TTR, LMNTD1, SMLR1, OR2T8, MGAT4D, SPATA46, SOFU1, H1-8, TEX55, TMEM270, MYMK, TMEM238L, EXOC1L, GATA2, PCDHGC4, ROPN1, LAPTM5, CFHR3, MS4A6E,
PNMA8B, HBA2, CYP26C1, PTPRH, DMP1, CD79A, TLR8, APOBEC1, C1QTNF9, SPDYC, PRR4, CCR7, LRRC73, GDF9, GNG14, CRYBB2, C20orf144, RAB40AL, HELT, IL1A, VWA3B, SHISA8, COX6A2, ZFPM2, GLT1D1,
HMGCS2, ADAM2, LCN9, OR56A3, CNTF, KCNK3, PRPH, ITGA10, ZC3H12D, CCDC170, GOLGA8J, FCER1G, CXorf58, PPP1R27, GBX2, ESPNL, KCNA2, POU4F1, TSPAN19, SLC38A3, GPR62, SYNGR4, SIGLEC15, C7orf33, CCDC154,
CMTM2, RHAG, SLC10A6, HCAR1, ACSM1, STAP1, PIK3C2G, CROCC2, PSORS1C1, TAS2R41, ADGRF5, FAM81B, SLC51B, ACKR2, DUSP26, THEMIS, ZPLD1, TWIST1, ANGPTL3, HS3ST6, CD33, PER3, ZNF846, NR2C2AP, PHF3,
ABHD11, RBM42, VPS25, DCTN1, ADH5, CHCHD7, TSPAN16, SUSD2, ANXA11, ZC3H15, C4orf51, GJC2, ATOH7, TMEM192, PSCA, EXO5, FAM161B, LMNTD2, ATP5MGL, CCDC177, LOC114841035, AGA-DT, SLC28A2, SSUH2, NPPA,
CTAGE9, TNFRSF1B, FBXL22, ANKRD53, ADAMTS1, SPICP3, MRPL53, FTSJ3, POLDIP3, ART5, PIK3C2B, TRMT1, GLYATL1, TROAP, TMCC2, TANC1, ZNF83, GARIN2

Decreased expression (90):
- C7orf78 (chromosome 7 open reading frame 78)
- IRF7 (interferon regulatory factor 7)
- TTLL10 (tubulin tyrosine ligase like 10)
- HAP1 (huntingtin associated protein 1)
- SPATC1 (spermatogenesis and centriole associated 1)
- LOXHD1 (lipoxygenase homology PLAT domains 1)
- EFCAB12 (EF-hand calcium binding domain 12)
- DNAJC5G (DnaJ heat shock protein family (Hsp40) member C5 gamma)
- ALOXE3 (arachidonate epidermal lipoxygenase 3)
- HES4 (hes family bHLH transcription factor 4)
- POTEJ (POTE ankyrin domain family member J)
- SLC15A5 (solute carrier family 15 member 5)
- UBL5 (ubiquitin like 5)
- LCN15 (lipocalin 15)
- MAPK8IP2 (mitogen-activated protein kinase 8 interacting protein 2)
- IGFBP7 (insulin like growth factor binding protein 7)
- LDHC (lactate dehydrogenase C)
- SMPD3 (sphingomyelin phosphodiesterase 3)
- DENND1C (DENN domain containing 1C)
- MUCL3 (mucin like 3)
- TMPRSS7 (transmembrane serine protease 7)
- C1orf167 (chromosome 1 open reading frame 167)
- IFI27 (interferon alpha inducible protein 27)
- CTXN2 (cortexin 2)
- MAP6 (microtubule associated protein 6)
- OR2A12 (olfactory receptor family 2 subfamily A member 12)
- KLK6 (kallikrein related peptidase 6)
- BMPER (BMP binding endothelial regulator)
- ZNF98 (zinc finger protein 98)
- SUMO3 (small ubiquitin like modifier 3)
- ZNF157 (zinc finger protein 157)
- RPL34 (ribosomal protein L34)
- PDE1C (phosphodiesterase 1C)
- TMEM187 (transmembrane protein 187)
- RNF4 (ring finger protein 4)
- SMAD1 (SMAD family member 1)
- KLC3 (kinesin light chain 3)
- CALHM6 (calcium homeostasis modulator family member 6)
- SLC37A1 (solute carrier family 37 member 1)
- SMTNL2 (smoothelin like 2)
- HELB (DNA helicase B)
- RAB39B (RAB39B, member RAS oncogene family)
- AKAP11 (A-kinase anchoring protein 11)
- SULT2B1 (sulfotransferase family 2B member 1)
- CNBD1 (cyclic nucleotide binding domain containing 1)
- CHMP2B (charged multivesicular body protein 2B)
- SLC13A3 (solute carrier family 13 member 3)
- SLC25A40 (solute carrier family 25 member 40)
- VWA8 (von Willebrand factor A domain containing 8)
- CCDC22 (CCC complex scaffolding subunit CCDC22)
- VAT1 (vesicle amine transport 1)
- GNG5 (G protein subunit gamma 5)
- NOXRED1 (NADP dependent oxidoreductase domain containing 1)
- CHRNA9 (cholinergic receptor nicotinic alpha 9 subunit)
- LTB4R (leukotriene B4 receptor)
- CXCL17 (C-X-C motif chemokine ligand 17)
- RNF128 (ring finger protein 128)
- SYTL3 (synaptotagmin like 3)
- ST6GALNAC6 (ST6 N-acetylgalactosaminide alpha-2,6-sialyltransferase 6)
- SYT10 (synaptotagmin 10)
- BAX (BCL2 associated X, apoptosis regulator)
- CERCAM (cerebral endothelial cell adhesion molecule)
- PLEKHN1 (pleckstrin homology domain containing N1)
- PYGO1 (pygopus family PHD finger 1)
- C19orf73 (chromosome 19 open reading frame 73)
- HSBP1L1 (heat shock factor binding protein 1 like 1)
- AOC2 (amine oxidase copper containing 2)
- CNGA4 (cyclic nucleotide gated channel subunit alpha 4)
- CCP110 (centriolar coiled-coil protein 110)
- ESCO1 (establishment of sister chromatid cohesion N-acetyltransferase 1)
- MYOZ1 (myozenin 1)
- DENND11 (DENN domain containing 11)
- H3C12 (H3 clustered histone 12)
- UVSSA (UV stimulated scaffold protein A)
- IFIH1 (interferon induced with helicase C domain 1)
- EOLA1 (endothelium and lymphocyte associated ASCH domain 1)
- SMTNL1 (smoothelin like 1)
- SLC15A3 (solute carrier family 15 member 3)
- NADSYN1 (NAD synthetase 1)
- ZNF100 (zinc finger protein 100)
- PCLAF (PCNA clamp associated factor)
- TNS3 (tensin 3)
- INTS11 (integrator complex subunit 11)
- UNC50 (unc-50 inner nuclear membrane RNA binding protein)
- TMEM123 (transmembrane protein 123)
- LAMA2 (laminin subunit alpha 2)
- TUT7 (terminal uridylyl transferase 7)
- HDIP1 (HDAC and MIER1 interacting protein 1)
- HGH1 (HGH1 cochaperone)
- FHL1 (four and a half LIM domains 1)
